Organism: Homo sapiens
Source: Enrichr library L1000 Kinase and GPCR Perturbations
Set type: genes differentially expressed after knockdown, knockout, mutation or overexpression of the named gene
Resource: https://clue.io/

Up-regulated or higher (300):
AAMP, ABCB8, ABHD6, ABLIM1, ACOX3, ACTR10, ACYP1, ADAM12, ADAM19, ADAMTS9, AFG2B, AHCYL1, AHSA1, AKAP13, ALDH3B2, ALG3, ALLC, AP1AR, APBB2, ARFIP1, ARHGEF38, ATF6, ATXN7L1, AVP, AVPR1A,
B2M, B9D1, BCCIP, BNIP2, BPNT2, BZW2, C6orf120, C8G, CA11, CALM1, CALM3, CASP3, CBX4, CCIN, CCL20, CCL22, CCRL2, CD164, CD22, CDADC1, CDH12, CDON, CDSN, CDX2, CGGBP1,
CHAT, CHKA, CHMP1B, CHRNA3, CHSY1, CLDN14, CNDP2, COL6A2, CPEB3, CPT2, CRNKL1, CRYBA2, CTNNA1, DCHS2, DDX21, DDX42, DDX49, DDX51, DEFA5, DGKQ, DOP1A, DYM, E2F3, ECT2, EIF2AK3,
EIF4G1, EIF5A2, ERCC1, FAHD2A, FARS2, FARSA, FASTKD4, FBXL4, FBXL5, FCGR3B, FEZF2, FMO6P, FN3KRP, FNDC8, FOLH1, FOLH1B, FOXC2, FOXD2, FRAT2, FRMD1, GADD45A, GADD45GIP1, GALK2, GART, GAST,
GATB, GDF11, GEMIN2, GPR137, GRK4, GUCA1B, H1-6, H4C8, HBS1L, HCN4, HECA, HERC1, HHLA2, HIF1AN, HMGN4, HSD17B8, HSPA9, HSPBP1, ICAM1, IFIT5, IL5RA, INCENP, INSL6, KLHL9, KRTAP2-4,
KSR1, LCMT2, LFNG, LIMD2, LOC100128640, LOC100130354, LOC100506935, LOX, LRFN4, LUZP1, LYN, LYZL6, MACIR, MACROD1, MAGEA12, MAP3K11, MBNL2, MCPH1, MED13L, MED27, METTL1, MGA, MGC2889, MIEF1, MLLT10,
MRPS30, MSH4, MSH6, MUC7, MYO7B, NABP1, NACA, NAPG, NASP, NAXD, NBR2, NCAPH, NDN, NDUFB7, NDUFC1, NIPAL2, NOL7, NOP16, NOX3, NPBWR2, NTSR2, NXF2, NXPH4, OBI1, OR10H3,
OR2C1, OR7A10, OXCT2, OXT, PAN2, PCYT2, PDE1A, PDE6G, PES1, PHF14, PIGK, PIGP, PITPNM3, PIWIL2, PLAAT2, PLCB1, PLEKHA4, PMFBP1, POU2F3, PPAN, PPIA, PRKD3, PRPF38B, PSD4, PTTG2,
PYY, RAD17, RAD21L1, RAPGEF4, RBM22, RBMX2, REG3A, RET, RETN, RFC1, RHEB, RNF126P1, RPA2, RPL39, RPLP2, RPP38, RPS12, RPS27, RPS3A, RSRP1, RUNX1, SAP30L, SCAPER, SCGB1D1, SEPTIN6,
SERPINB8, SERTAD2, SESN1, SETD4, SGK2, SLC12A1, SLC16A10, SLC2A4, SLC33A1, SLC35F6, SLC49A3, SLC7A4, SMAD4, SMAD5-AS1, SMARCD1, SNAP23, SNAPC5, SNRPE, SNX1, SP100, SP140, SP140L, SPATA6, SPTAN1, SPTBN5,
SPTSSA, SSX5, STAM2, SULT1B1, TACR1, TAOK3, TAT, TBC1D12, TFIP11, THRAP3, TK2, TMA16, TRIP11, TRMT11, TRMT13, TRMT5, TRPM1, TSPAN8, TTBK2, TULP4, UBA52, UBTF, UBXN1, USP34, USP46,
VPS50, WDR25, WDR43, WWC1, XYLB, ZBTB25, ZCCHC14, ZDHHC17, ZNF174, ZNF239, ZNF287, ZNF35, ZNF391, ZNF407, ZNF467, ZNF518A, ZNF551, ZNF586, ZNF671, ZNF747, ZNF780B, ZNF81, ZNF835, ZNRD2, ZSWIM1

Down-regulated or lower (300):
TIGAR, CRYBA1, CASP6, ADAMTS8, USP49, FAM182B, JAK3, KRT24, PRMT8, TNFRSF21, CRX, ASIC4, LBH, TAF6, OCA2, PIP5K1B, KCNQ1DN, FAM186A, BCAT2, ONECUT1, CD101, SLC12A4, DHTKD1, AKAP4, SLC44A1,
ADCY6, LY6G6E, SERPINB10, ZNF132, NUDCD3, ATP2B3, NACA2, SCN1B, NLGN4Y, GPD1, CYLC1, NTF3, RGS6, SNAI1, ITSN1, HCRTR2, CLBA1, EXO5, TNFRSF11B, MINPP1, ZNF358, SCTR, COL18A1, TMEM14B, MGAT3,
AGRN, SLC19A3, LOC100294145, KANK3, MRPL17, NUDT7, MED20, RUNX2, PIK3CB, FOCAD, AMZ2, SHANK2, MYL11, SLCO5A1, CIC, MAP7, OR2H2, SLC14A2, PCBP3, SIRT7, CHRM2, FDX1, SUPT4H1, CHRNE, MISP,
HRH4, CDH8, CYP2E1, EDA2R, TAS2R7, GSN-AS1, KIF23, CDK3, HOXD11, FXN, CABP5, GNAS, ADAM22, ZSWIM8, CTAGE1, EHBP1L1, TNXB, ANKS1B, CYSLTR2, CHD9, ATP6AP2, STUB1, ACTL7B, SORBS1, PDE11A,
WNK1, CDK5R1, ADGRF1, SCN10A, GPR65, PZP, PSG1, GRM7, CPLX2, LILRB1, MBL1P, GABRA6, HNRNPM, FUT5, PARP1, HBEGF, MAGEC3, NPY2R, TTLL3, FBXW4, CEMP1, PCNA, KCND3, IPO5, RAB11FIP3,
GRM1, EXTL1, METTL8, CYP2W1, CD24, ARHGEF16, TCF25, SRSF4, BAG3, LOC100131510, CDO1, BTBD7, ITPKC, THEM6, SKP2, ZBTB7A, THRA, CCDC28B, SCN4A, CACNA1S, DEXI, EXOSC1, MYG1, LOC100507009, PSME4,
PBOV1, DCLK2, SEMA6C, GUSB, TLE6, SPACA1, KIR3DL1, POU4F2, P4HA1, SH3BP2, HPGD, PDGFRB, KANK1, SRR, MYH15, JPT2, AQP1, PMS2P4, ENTPD2, TAAR5, NSUN5P1, IL26, SLC7A10, SAA3P, HUNK,
POFUT2, ETV1, RPS7, HTR1E, PHF24, GP6, NR2F1, CPSF1, CLCN1, SEC24C, CCND3, DES, SRD5A1, HDGFL3, FLT4, SALL1, GARNL3, KCNIP2, AMPD3, VEZT, WFDC8, TMSB4Y, DMC1, KRT3, PLOD3,
PIP4K2C, GLI1, TYW2, ALG12, KIR2DL2, HTATSF1, RS1, SSTR5, GRM6, CER1, TCP11L1, ATP6V0A1, SGCA, GPRIN2, NSUN7, IFNA6, NIN, ANXA2P1, TBX6, STIM1, GLP2R, SCGB2A1, DRD3, NAA16, RABIF,
CCDC186, LRRC47, RAB3GAP2, KCNJ12, TYW1, ZNF613, SMOX, MITF, SPAM1, HCFC1R1, FAIM2, GFOD2, LYPLA2P1, CCNB1, RNF43, LILRA1, LPAL2, AGTPBP1, PDS5B, GRIP1, GRTP1, HIP1, CNGB3, RASSF7, ALDOAP2,
DYRK1B, CRY2, GATAD1, MKKS, PLEKHM1, RAB3B, MSX2, FCN2, TMPRSS4, SPATA31C2, RRAD, CHRNA2, MYL3, CCDC82, LOC440792, MATN3, CTSD, CBLN1, PPP4R4, DUSP13B, KRT84, TMEM238L, PSMD2, TSBP1, ALKBH4,
R3HCC1L, CEMIP2, TH, DMRT1, NOL4, SV2B, TGFB1, FABP2, LOC282997, KRT37, CYP3A43, FRAS1, RNPEPL1, TXNDC9, ATF7IP2, OR52A1, DDX4, SPTA1, ZBTB18, DNAJB12, IKZF4, ATOSB, MAP4K1, TCP10L3, BORCS8

Set: MRGPRX3 knockdown 96h HA1E
